# ATF2

Organism: Homo sapiens
Source: Harmonizome dataset LINCS L1000 CMAP CRISPR Knockout Consensus Signatures
Set type: gene perturbation
Association: gene-gene associations by differential expression of gene A following perturbation of gene B
Measurement: gene expression by L1000 assay

activating transcription factor 2. This gene encodes a transcription factor that is a member of the leucine zipper family of DNA binding proteins. The encoded protein has been identified as a moonlighting protein based on its ability to perform mechanistically distinct functions This protein binds to the cAMP-responsive element (CRE), an octameric palindrome. It forms a homodimer or a heterodimer with c-Jun and stimulates CRE-dependent transcription. This protein is also a histone acetyltransferase (HAT) that specifically acetylates histones H2B and H4 in vitro; thus it may represent a class of sequence-specific factors that activate transcription by direct effects on chromatin components. The encoded protein may also be involved in cell's DNA damage response independent of its role in transcriptional regulation. Several alternatively spliced transcript variants have been found for this gene [provided by RefSeq, Jan 2014] (NCBI Entrez Gene Database, 1386)

Increased expression (250):
S100A8, S100A9, BMP4, LTF, TACSTD2, CSTA, RAD23B, GLUL, S100P, PPL, HSPB1, STXBP2, KRT13, TGM2, FABP4, SIAH2, TBC1D9, TPD52L1, PSCA, NPEPL1, CXCL9, YBX3, GALNT7, FXYD3, KRT15,
STOM, XPO7, EFEMP1, TPM2, MYO5C, CSRP3, RHCG, ALDH3A1, GPRC5A, KRT16, ALDH1A1, KRT6A, CEACAM6, AHSP, SPRR1B, PROCR, KRT18, MALL, SYT1, GABRP, NUDT9, GPD1L, DES, MSMB, CLU,
LYZ, NME4, SLC4A1, CST3, SFRP1, PALLD, SH3YL1, CLCA2, S100A7, C1S, TCIM, TOX3, TBC1D4, SELENOT, CCNG2, TNNT1, MLF2, CRYAB, S100A2, BLNK, ELP1, ALAS2, HS2ST1, NPY, PLCB1,
FHL1, ARPP19, PLTP, DCK, S100A14, SPRR3, SERPINB5, HBD, AMDHD2, SLC14A1, CXCL13, NNMT, MKNK2, H1-0, KRT6B, PRF1, GRB14, PCLAF, SEC14L1, HSPB8, IGLL1, KRT7, ZNF185, DMTN, PTK2,
LRBA, GYG1, COBLL1, SORBS1, SPRR1A, SCNN1A, PITX1, CFD, PCP4, MNDA, NMD3, KAZN, NPY1R, NEAT1, GRB7, CAPN1, TCAP, H2BC5, SINHCAF, PI3, ZBTB18, HIRA, CASK, TCF4, RBM38,
ATP6V1D, ZBTB16, TSPAN13, CA2, ANXA1, DEPP1, MPO, HSD11B1, LY6D, CXCL11, SPTSSA, APOD, GDE1, ANXA3, GSPT1, H1-2, CYFIP1, NPTN, RC3H2, MUC1, CD9, COMT, ADIRF, CCL19, MNAT1,
CRNN, MT1X, PLBD1, PDAP1, MMP12, MBOAT2, TMPRSS11E, CDK2AP1, HSPA4L, SEMA3F, BSG, SRRM2, EGR1, PSMD3, NR2F2, TLE5, UGCG, SMAD6, FGF13, RHOB, RNF6, UBE2H, TOM1L1, NUPR1, E2F2,
SLC6A8, FAM3C, ACSL1, SLURP1, NAA15, GCNT1, CAVIN2, BPGM, TBL1XR1, ATP6AP1, CTSW, BAZ1A, TRIM29, COPS7A, PSMD5, RHOA, MT1G, SERPING1, SPRR2B, GCLC, GALNT12, PNPLA2, MGP, SLC1A3, C2CD2,
KRT5, GTF2A2, PPM1A, CLCN3, SMURF2, PCNA, MPP1, PERP, CRYM, CHRDL1, DLG1, MTMR1, CENPU, NSMCE4A, PRKCZ, KLF1, TGM1, PALMD, CLIP1, CSRP2, LYPD3, PDE8B, TBC1D9B, PRSS8, PTMS,
SLC30A1, RCAN1, CST1, GZMB, CXCL1, LUC7L2, CASP2, PAXIP1, TPM4, TTN, KDM7A, CDS1, MAN1A1, PIK3CA, KAT2B, MYBPC1, TJP2, NDUFA7, GRIA2, ERG, HHEX, ST6GAL1, PHYHIP, SRSF1, P3H2

Decreased expression (250):
THBS1, DLK1, VNN1, ADO, FCGBP, CRABP1, MFAP2, TUBB2B, MARCKS, IFI6, ASS1, EGR2, CLCA1, CX3CR1, GSTM3, THBS2, NPTX2, FEZ1, TXLNA, HAL, PEG3, SCG5, HOXD1, IER5, SNAI2,
TOX, TYRP1, CGA, CADM1, FABP7, PTHLH, TADA2A, ISG15, ADD3, STK10, MOXD1, COL9A2, NVL, PELI1, CD83, UGT2B17, ARHGEF40, RGS1, POSTN, SALL2, GUSBP3, ENPP1, WT1, CASP10, BEX3,
XIC, PEG10, ZNF721, PTGER4, PADI2, TIMM22, GMFG, KIF3B, MX1, DOK5, MX2, SOX10, ARHGAP15, FTH1, LGALS4, PCOLCE, IGFBP1, CCL20, NPIPB3, NSG1, GAS2, COL11A1, LYPD1, ARMCX2, OLFML3,
ZNF160, LAPTM4B, NID2, LGALS3BP, MUC2, ICAM2, COL6A3, EFNB2, UGT2B15, NOTCH2NLA, PIEZO2, PLLP, TKTL1, GALNT6, FST, OLFML2A, RCBTB2, TNFAIP3, ADGRG2, HNMT, GTF2H2B, FBXO2, EPHB2, ANK3, PON3,
GPR183, CEMIP, COL3A1, LYPLA1, PPIF, ZBTB10, COL1A2, DCHS1, GPA33, KIF1A, NANOG, IL1RAP, SHTN1, ATIC, IKBKE, ROBO1, BEX4, BHLHE41, CYB561, LAGE3, ATP8B1, FNBP1, NES, L1CAM, GAL,
ADAT1, INHBB, PDLIM1, FUT8, SPRED2, FXYD6, TWIST1, PRKCA, COL9A3, ALB, DEGS1, LSM5, KCNK12, CXCL8, IFIT1, IGF2BP3, ATP10B, PECR, TRIM36, PTBP2, CDH1, PNMA8A, KCNJ2, MPZ, ADGRG6,
CRYBG3, FABP1, L1TD1, DCT, COX7A2, NLRP2, PITX3, SH3BP5, ATF3, QKI, NAV2, ETFB, HLA-DQA1, IL6R, CXCL12, SNX7, SAMSN1, CBS, HIP1, UCHL1, DPYSL3, POPDC3, PLEKHM1, LEFTY1, ZNF611,
NCOA2, KCNJ16, ZIC1, CDH17, CDKN1B, C3AR1, SELPLG, IL13RA2, GNAS, C14orf132, MMP19, BTNL8, CREM, SHB, EPS8L3, CRIP1, CRELD2, SMAD2, MRPL19, ITPKB, NAP1L2, PDGFRA, NR1I2, HSPA2, OPTN,
IFIT2, SPINK4, WNT5B, NDUFB1, PHACTR1, TCEAL2, DSC1, TMEM255A, HMGCS1, QPRT, TMBIM4, AFP, CPVL, EPB41L3, IFITM1, SMPD1, TP53I3, PLXNC1, NDFIP1, MXRA5, MAGED2, BNC2, CAVIN3, SPON1, AURKB,
GOLGA8H, GPR137B, NBPF10, RUNX3, WIPF1, FBXO11, SYT11, BPHL, PLK1, ANXA6, PRR11, BICC1, CLEC2B, PPT1, TBC1D12, PIK3CD, RPS14P3, SLCO3A1, DNAJB2, HS3ST2, HACL2, SOWAHC, HAUS2, RNF144A, FKBP9

Link: https://ncbi.nlm.nih.gov/gene/1386
